Organism: Homo sapiens
Source: Harmonizome dataset Tahoe Therapeutics Tahoe 100M Perturbation Atlas
Set type: drug perturbation
Association: gene-drug perturbation associations by differential expression of gene following drug perturbation
Measurement: gene expression by RNA-seq

Increased expression (100):
- ROBO2 (roundabout guidance receptor 2)
- YAP1 (Yes1 associated transcriptional regulator)
- ITPR2 (inositol 1,4,5-trisphosphate receptor type 2)
- HSPD1 (heat shock protein family D (Hsp60) member 1)
- SLC2A3 (solute carrier family 2 member 3)
- MGAT5 (alpha-1,6-mannosylglycoprotein 6-beta-N-acetylglucosaminyltransferase)
- NKD1 (NKD inhibitor of Wnt signaling pathway 1)
- PTPN14 (protein tyrosine phosphatase non-receptor type 14)
- IMMP2L (inner mitochondrial membrane peptidase subunit 2)
- MED13 (mediator complex subunit 13)
- SMURF2 (SMAD specific E3 ubiquitin protein ligase 2)
- SDK1 (sidekick cell adhesion molecule 1)
- SNTB1 (syntrophin beta 1)
- SEMA3A (semaphorin 3A)
- OXR1 (oxidation resistance 1)
- ROCK2 (Rho associated coiled-coil containing protein kinase 2)
- RAD51B (RAD51 paralog B)
- MYO1D (myosin ID)
- CD46 (CD46 molecule)
- GPHN (gephyrin)
- IGF2BP2 (insulin like growth factor 2 mRNA binding protein 2)
- TEAD1 (TEA domain transcription factor 1)
- DST (dystonin)
- ANKRD17 (ankyrin repeat domain 17)
- MAN1A1 (mannosidase alpha class 1A member 1)
- ZNF638 (zinc finger protein 638)
- TOP2A (DNA topoisomerase II alpha)
- CTDSPL (CTD small phosphatase like)
- LRBA (LPS responsive beige-like anchor protein)
- B4GALT5 (beta-1,4-galactosyltransferase 5)
- TBL1XR1 (TBL1X/Y related 1)
- BMP5 (bone morphogenetic protein 5)
- KLF12 (KLF transcription factor 12)
- AOPEP (aminopeptidase O (putative))
- DIAPH3 (diaphanous related formin 3)
- DCBLD2 (discoidin, CUB and LCCL domain containing 2)
- PHIP (PHIP subunit of CUL4-Ring ligase complex)
- SLC1A5 (solute carrier family 1 member 5)
- DSPP (dentin sialophosphoprotein)
- BPTF (bromodomain PHD finger transcription factor)
- GBE1 (1,4-alpha-glucan branching enzyme 1)
- RASSF6 (Ras association domain family member 6)
- CDK8 (cyclin dependent kinase 8)
- CHST11 (carbohydrate sulfotransferase 11)
- SLC12A2 (solute carrier family 12 member 2)
- HIVEP2 (HIVEP zinc finger 2)
- SET (SET nuclear proto-oncogene)
- CTNNB1 (catenin beta 1)
- LIMS1 (LIM zinc finger domain containing 1)
- RBP1 (retinol binding protein 1)
- JMJD1C (jumonji domain containing 1C)
- WWOX (WW domain containing oxidoreductase)
- SAMD4A (sterile alpha motif domain containing 4A)
- PHLDA1 (pleckstrin homology like domain family A member 1)
- ITGA2 (integrin subunit alpha 2)
- HSD17B12 (hydroxysteroid 17-beta dehydrogenase 12)
- ARHGEF12 (Rho guanine nucleotide exchange factor 12)
- ACTR3 (actin related protein 3)
- TGFBR2 (transforming growth factor beta receptor 2)
- RAB10 (RAB10, member RAS oncogene family)
- MCC (MCC regulator of Wnt signaling pathway)
- RPLP0 (ribosomal protein lateral stalk subunit P0)
- FYN (FYN proto-oncogene, Src family tyrosine kinase)
- ARID2 (AT-rich interaction domain 2)
- TAOK1 (TAO kinase 1)
- DIAPH2 (diaphanous related formin 2)
- SPIDR (scaffold protein involved in DNA repair)
- SBF2 (SET binding factor 2)
- PROX1 (prospero homeobox 1)
- SRPK2 (SRSF protein kinase 2)
- ECT2 (epithelial cell transforming 2)
- KDM6A (lysine demethylase 6A)
- PIAS1 (protein inhibitor of activated STAT 1)
- SESN3 (sestrin 3)
- PCLO (piccolo presynaptic cytomatrix protein)
- C2CD5 (C2 calcium dependent domain containing 5)
- HUWE1 (HECT, UBA and WWE domain containing E3 ubiquitin protein ligase 1)
- FAF1 (Fas associated factor 1)
- ADAM10 (ADAM metallopeptidase domain 10)
- SCAF11 (SR-related CTD associated factor 11)
- XRCC5 (X-ray repair cross complementing 5)
- MBNL1 (muscleblind like splicing regulator 1)
- WDPCP (WD repeat containing planar cell polarity effector)
- PPFIBP1 (PPFIB scaffold protein 1)
- DARS1 (aspartyl-tRNA synthetase 1)
- SH3D19 (SH3 domain containing 19)
- SLC35F5 (solute carrier family 35 member F5)
- ASPH (aspartate beta-hydroxylase)
- FOXP1 (forkhead box P1)
- MATR3 (matrin 3)
- PITPNB (phosphatidylinositol transfer protein beta)
- PHF14 (PHD finger protein 14)
- TBC1D5 (TBC1 domain family member 5)
- ARHGAP12 (Rho GTPase activating protein 12)
- STAG2 (STAG2 cohesin complex component)
- ZNF148 (zinc finger protein 148)
- CMSS1 (cms1 ribosomal small subunit homolog)
- CCND1 (cyclin D1)
- CAMKMT (calmodulin-lysine N-methyltransferase)
- PTBP2 (polypyrimidine tract binding protein 2)

Decreased expression (100):
- EZR (ezrin)
- POLR2A (RNA polymerase II subunit A)
- CDH13 (cadherin 13)
- TPT1 (tumor protein, translationally-controlled 1)
- SLC5A3 (solute carrier family 5 member 3)
- RPL35A (ribosomal protein L35a)
- NDRG1 (N-myc downstream regulated 1)
- ANXA2 (annexin A2)
- AKAP12 (A-kinase anchoring protein 12)
- HSPA5 (heat shock protein family A (Hsp70) member 5)
- TMSB10 (thymosin beta 10)
- PLEC (plectin)
- PTPRN2 (protein tyrosine phosphatase receptor type N2)
- CDK6 (cyclin dependent kinase 6)
- MT2A (metallothionein 2A)
- RPS19 (ribosomal protein S19)
- HSP90B1 (heat shock protein 90 beta family member 1)
- DDX5 (DEAD-box helicase 5)
- MRPS6 (mitochondrial ribosomal protein S6)
- RPLP2 (ribosomal protein lateral stalk subunit P2)
- ITGB4 (integrin subunit beta 4)
- ERRFI1 (ERBB receptor feedback inhibitor 1)
- MORF4L2 (mortality factor 4 like 2)
- LMO7 (LIM domain 7)
- LOC112694756 (uncharaterized LOC112694756)
- TAF1D (TATA-box binding protein associated factor, RNA polymerase I subunit D)
- ANO1 (anoctamin 1)
- FTL (ferritin light chain)
- EEF2 (eukaryotic translation elongation factor 2)
- RPS29 (ribosomal protein S29)
- RASA3 (RAS p21 protein activator 3)
- TRIO (trio Rho guanine nucleotide exchange factor)
- BIRC6 (baculoviral IAP repeat containing 6)
- SERPINE1 (serpin family E member 1)
- IER3 (immediate early response 3)
- RPL32 (ribosomal protein L32)
- NAV2 (neuron navigator 2)
- ARF4 (ARF GTPase 4)
- RPL28 (ribosomal protein L28)
- RPS3 (ribosomal protein S3)
- CMIP (c-Maf inducing protein)
- HNRNPH1 (heterogeneous nuclear ribonucleoprotein H1)
- FOS (Fos proto-oncogene, AP-1 transcription factor subunit)
- SPTBN1 (spectrin beta, non-erythrocytic 1)
- YWHAZ (tyrosine 3-monooxygenase/tryptophan 5-monooxygenase activation protein zeta)
- RPS23 (ribosomal protein S23)
- EIF3A (eukaryotic translation initiation factor 3 subunit A)
- PDGFA (platelet derived growth factor subunit A)
- NACA (nascent polypeptide associated complex subunit alpha)
- FOSL1 (FOS like 1, AP-1 transcription factor subunit)
- FTH1 (ferritin heavy chain 1)
- VMP1 (vacuole membrane protein 1)
- STK17A (serine/threonine kinase 17a)
- SPDYA (speedy/RINGO cell cycle regulator family member A)
- EMP1 (epithelial membrane protein 1)
- KDM3A (lysine demethylase 3A)
- VDAC1 (voltage dependent anion channel 1)
- KLF5 (KLF transcription factor 5)
- HDAC4 (histone deacetylase 4)
- RPL38 (ribosomal protein L38)
- SQSTM1 (sequestosome 1)
- CHD4 (chromodomain helicase DNA binding protein 4)
- MAML2 (mastermind like transcriptional coactivator 2)
- IRS2 (insulin receptor substrate 2)
- TBC1D8 (TBC1 domain family member 8)
- BACE2 (beta-secretase 2)
- MTHFD1L (methylenetetrahydrofolate dehydrogenase (NADP+ dependent) 1 like)
- RPL26 (ribosomal protein L26)
- RPL23 (ribosomal protein L23)
- GRIN2B (glutamate ionotropic receptor NMDA type subunit 2B)
- HSPA9 (heat shock protein family A (Hsp70) member 9)
- GAPDH (glyceraldehyde-3-phosphate dehydrogenase)
- HNRNPA2B1 (heterogeneous nuclear ribonucleoprotein A2/B1)
- RPS13 (ribosomal protein S13)
- RACK1 (receptor for activated C kinase 1)
- VIM (vimentin)
- MYOF (myoferlin)
- TIMP2 (TIMP metallopeptidase inhibitor 2)
- RPL8 (ribosomal protein L8)
- TFRC (transferrin receptor)
- LUC7L3 (LUC7 like 3 pre-mRNA splicing factor)
- RABGEF1 (RAB guanine nucleotide exchange factor 1)
- RPL12 (ribosomal protein L12)
- RUNX1 (RUNX family transcription factor 1)
- LDHA (lactate dehydrogenase A)
- SYNE3 (spectrin repeat containing nuclear envelope family member 3)
- ACTN4 (actinin alpha 4)
- P4HA1 (prolyl 4-hydroxylase subunit alpha 1)
- ZMYND8 (zinc finger MYND-type containing 8)
- PPARG (peroxisome proliferator activated receptor gamma)
- YWHAQ (tyrosine 3-monooxygenase/tryptophan 5-monooxygenase activation protein theta)
- RPL7A (ribosomal protein L7a)
- SLC38A1 (solute carrier family 38 member 1)
- RPS12 (ribosomal protein S12)
- FOSB (FosB proto-oncogene, AP-1 transcription factor subunit)
- IGF2 (insulin like growth factor 2)
- RPL36 (ribosomal protein L36)
- CUL4A (cullin 4A)
- PELI1 (pellino E3 ubiquitin protein ligase 1)
- HM13 (histocompatibility minor 13)

Gene list: Lenalidomide (hemihydrate)_SW480
Lenalidomide (hemihydrate) perturbation in SW480 cell line (Tahoe Therapeutics)
